# BRD-K13662825_dinaciclib_HCC515_24_h_3.33_um

Organism: Homo sapiens
Source: Harmonizome dataset LINCS L1000 CMAP Signatures of Differentially Expressed Genes for Small Molecules
Set type: small molecule perturbation
Association: gene-small molecule associations by differential expression of gene following small molecule perturbation
Measurement: gene expression by L1000 assay

Increased expression (154):
ADIPOQ, PDZK1IP1, METRN, GUSBP3, HLA-DPA1, CP, TUSC3, AMFR, FOLR1, BICD1, LAPTM4B, CDH6, PLIN1, WARS1, NDUFA1, SERPING1, ADIRF, CXCL10, EIF4G3, ADGRF5, EGFL6, RABGAP1L, ADD3, ALG8, TYROBP,
APLP2, STEAP1, SORBS1, CTSO, ENPEP, ATP2B1, FHL1, PAK1, BBLN, LCN2, TSPAN7, ENO2, GSTO1, FGFR4, SCG2, CXCL9, FYB1, CPD, P4HTM, AK4, 1060P11.3, TMEM14B, CDC42, DICER1, HSPB8,
AAMDC, AOC3, AQP1, ADGRL4, BACE2, FCGR1BP, CALD1, SEL1L3, CKLF, SPINT2, HLA-DMB, PLVAP, CYBA, CTSD, ITGAL, NDUFB2, OLR1, CNTNAP2, ESR1, TCF4, DYNLT3, IFI6, ASRGL1, PLPP1, SERINC5,
CLU, EPHX1, GALNT12, G0S2, HLA-DQA1, CHI3L1, CHRDL1, CTSB, ATP6V0B, C1QTNF3, EGR1, CCL19, RCN2, PLAAT4, TRAC, IFITM1, LDOC1, HGF, CTSC, ADH1B, HIP1, CADM1, DACH1, GUK1, FOSB,
LAMP2, IFI30, RHOBTB3, GATAD1, ECM1, SERPINA1, FCGR3B, GPNMB, CFI, FXYD2, GPX3, FOS, CRIP1, ATXN1, DMTF1, GBP1, CD48, CD200, PCOLCE2, ABHD4, GUCY1B1, THY1, ASPN, FMO2, ECHDC2,
MYCN, TMSB15A, LOX, TIMP3, PLA2G2A, PECAM1, VWA5A, PDK4, ENPP2, MSX1, ZMYM2, GRIA2, PSENEN, ASAH1, TMEM47, ME1, SLIT2, SULF1, GUCY1A1, SPON1, STC1, ALDH5A1, HOOK2, PIGT, MXRA5,
IDO1, EPCAM, TRA2A, RGS5

Decreased expression (84):
- ABCF3 (ATP binding cassette subfamily F member 3)
- ANXA3 (annexin A3)
- ATP1B1 (ATPase Na+/K+ transporting subunit beta 1)
- CCNB2 (cyclin B2)
- CD164 (CD164 molecule)
- CD24 (CD24 molecule)
- CDC20 (cell division cycle 20)
- CDC25B (cell division cycle 25B)
- DDIT4 (DNA damage inducible transcript 4)
- DDX52 (DExD-box helicase 52)
- EEF1D (eukaryotic translation elongation factor 1 delta)
- ELF5 (E74 like ETS transcription factor 5)
- EZH2 (enhancer of zeste 2 polycomb repressive complex 2 subunit)
- FBL (fibrillarin rRNA 2'-O-methyltransferase)
- FCGBP (Fc gamma binding protein)
- FOSL1 (FOS like 1, AP-1 transcription factor subunit)
- G3BP1 (G3BP stress granule assembly factor 1)
- GABRP (gamma-aminobutyric acid type A receptor subunit pi)
- HEATR1 (HEAT repeat containing 1)
- HSD17B2 (hydroxysteroid 17-beta dehydrogenase 2)
- HSPA8 (heat shock protein family A (Hsp70) member 8)
- IDI1 (isopentenyl-diphosphate delta isomerase 1)
- IGHD (immunoglobulin heavy constant delta)
- IGHM (immunoglobulin heavy constant mu)
- IGL (immunoglobulin lambda locus)
- IGLL1 (immunoglobulin lambda like polypeptide 1)
- IVNS1ABP (influenza virus NS1A binding protein)
- JADE2 (jade family PHD finger 2)
- KLK5 (kallikrein related peptidase 5)
- KRT14 (keratin 14)
- KRT15 (keratin 15)
- KRT17 (keratin 17)
- KRT6B (keratin 6B)
- LRRC8D (leucine rich repeat containing 8 VRAC subunit D)
- LTF (lactotransferrin)
- MARCKS (myristoylated alanine rich protein kinase C substrate)
- ME2 (malic enzyme 2)
- MKNK2 (MAPK interacting serine/threonine kinase 2)
- MYBPC1 (myosin binding protein C1)
- NBPF10 (NBPF member 10)
- NFIB (nuclear factor I B)
- NMI (N-myc and STAT interactor)
- NOP56 (NOP56 ribonucleoprotein)
- OPN3 (opsin 3)
- PACSIN3 (protein kinase C and casein kinase substrate in neurons 3)
- PBK (PDZ binding kinase)
- PCLAF (PCNA clamp associated factor)
- PCNA (proliferating cell nuclear antigen)
- PDE4B (phosphodiesterase 4B)
- PIP (prolactin induced protein)
- POLE2 (DNA polymerase epsilon 2, accessory subunit)
- PSD3 (pleckstrin and Sec7 domain containing 3)
- PSMG1 (proteasome assembly chaperone 1)
- PUF60 (poly(U) binding splicing factor 60)
- RAE1 (ribonucleic acid export 1)
- RASSF2 (Ras association domain family member 2)
- RBM38 (RNA binding motif protein 38)
- RGS2 (regulator of G protein signaling 2)
- S100A7 (S100 calcium binding protein A7)
- SCGB2A2 (secretoglobin family 2A member 2)
- SDC4 (syndecan 4)
- SERPINB2 (serpin family B member 2)
- SERPINB3 (serpin family B member 3)
- SERPINB4 (serpin family B member 4)
- SLC16A3 (solute carrier family 16 member 3)
- SLC43A3 (solute carrier family 43 member 3)
- SOX4 (SRY-box transcription factor 4)
- SUPV3L1 (Suv3 like RNA helicase)
- TCN1 (transcobalamin 1)
- TCP1 (t-complex 1)
- TFAP2C (transcription factor AP-2 gamma)
- TIMM9 (translocase of inner mitochondrial membrane 9)
- TOP2A (DNA topoisomerase II alpha)
- TRAPPC3 (trafficking protein particle complex subunit 3)
- TUBB3 (tubulin beta 3 class III)
- TXLNA (taxilin alpha)
- TXNRD1 (thioredoxin reductase 1)
- TYMS (thymidylate synthetase)
- USP1 (ubiquitin specific peptidase 1)
- USP22 (ubiquitin specific peptidase 22)
- VGLL4 (vestigial like family member 4)
- XBP1 (X-box binding protein 1)
- YTHDF1 (YTH N6-methyladenosine RNA binding protein F1)
- ZFP36L1 (ZFP36 like 1 zinc finger CCCH-type)
